# Filgotinib_SNU-1

Organism: Homo sapiens
Source: Harmonizome dataset Tahoe Therapeutics Tahoe 100M Perturbation Atlas
Set type: drug perturbation
Association: gene-drug perturbation associations by differential expression of gene following drug perturbation
Measurement: gene expression by RNA-seq

Filgotinib perturbation in SNU-1 cell line (Tahoe Therapeutics)

Increased expression (100):
- GAPDH (glyceraldehyde-3-phosphate dehydrogenase)
- HSP90B1 (heat shock protein 90 beta family member 1)
- TJP1 (tight junction protein 1)
- PKM (pyruvate kinase M1/2)
- VCL (vinculin)
- GNPDA1 (glucosamine-6-phosphate deaminase 1)
- GOLGA4 (golgin A4)
- EEF2 (eukaryotic translation elongation factor 2)
- LDHA (lactate dehydrogenase A)
- NFAT5 (nuclear factor of activated T cells 5)
- ADAM10 (ADAM metallopeptidase domain 10)
- EGFR (epidermal growth factor receptor)
- PDE4B (phosphodiesterase 4B)
- EZR (ezrin)
- ZNF292 (zinc finger protein 292)
- PDE4D (phosphodiesterase 4D)
- PDGFC (platelet derived growth factor C)
- PABPC1 (poly(A) binding protein cytoplasmic 1)
- RBPJ (recombination signal binding protein for immunoglobulin kappa J region)
- HDAC9 (histone deacetylase 9)
- ITGB1 (integrin subunit beta 1)
- SCD (stearoyl-CoA desaturase)
- ZNF608 (zinc finger protein 608)
- HSP90AB1 (heat shock protein 90 alpha family class B member 1)
- TTC3 (tetratricopeptide repeat domain 3)
- SOX6 (SRY-box transcription factor 6)
- RTN4 (reticulon 4)
- ROCK1 (Rho associated coiled-coil containing protein kinase 1)
- NCEH1 (neutral cholesterol ester hydrolase 1)
- AKAP9 (A-kinase anchoring protein 9)
- HSPA5 (heat shock protein family A (Hsp70) member 5)
- EVI5 (ecotropic viral integration site 5)
- SPTAN1 (spectrin alpha, non-erythrocytic 1)
- ERO1A (endoplasmic reticulum oxidoreductase 1 alpha)
- FOXP1 (forkhead box P1)
- JMJD1C (jumonji domain containing 1C)
- GCNT1 (glucosaminyl (N-acetyl) transferase 1)
- ENO2 (enolase 2)
- SMYD3 (SET and MYND domain containing 3)
- DSCAM (DS cell adhesion molecule)
- SRRM2 (serine/arginine repetitive matrix 2)
- PGK1 (phosphoglycerate kinase 1)
- UBR5 (ubiquitin protein ligase E3 component n-recognin 5)
- ANKRD17 (ankyrin repeat domain 17)
- IBTK (inhibitor of Bruton tyrosine kinase)
- INPP4B (inositol polyphosphate-4-phosphatase type II B)
- EIF4A2 (eukaryotic translation initiation factor 4A2)
- S100A6 (S100 calcium binding protein A6)
- TXNRD1 (thioredoxin reductase 1)
- MINDY2 (MINDY lysine 48 deubiquitinase 2)
- CRIM1 (cysteine rich transmembrane BMP regulator 1)
- EEF1A1 (eukaryotic translation elongation factor 1 alpha 1)
- PCBP2 (poly(rC) binding protein 2)
- NBAS (NBAS subunit of NRZ tethering complex)
- RHOA (ras homolog family member A)
- RPL3 (ribosomal protein L3)
- CANX (calnexin)
- TXNIP (thioredoxin interacting protein)
- ENO1 (enolase 1)
- NPM1 (nucleophosmin 1)
- ZCCHC7 (zinc finger CCHC-type containing 7)
- HNRNPA1 (heterogeneous nuclear ribonucleoprotein A1)
- SETD5 (SET domain containing 5)
- PHF3 (PHD finger protein 3)
- BRWD1 (bromodomain and WD repeat domain containing 1)
- SBF2 (SET binding factor 2)
- SLC38A2 (solute carrier family 38 member 2)
- POTEF (POTE ankyrin domain family member F)
- KMT2E (lysine methyltransferase 2E (inactive))
- IMMP2L (inner mitochondrial membrane peptidase subunit 2)
- TMEM65 (transmembrane protein 65)
- MBD5 (methyl-CpG binding domain protein 5)
- METTL15 (methyltransferase 15, mitochondrial 12S rRNA N4-cytidine)
- PPP3CA (protein phosphatase 3 catalytic subunit alpha)
- LOC112694756 (uncharaterized LOC112694756)
- SQSTM1 (sequestosome 1)
- SPATS2L (spermatogenesis associated serine rich 2 like)
- ARL15 (ARF like GTPase 15)
- NFE2L2 (NFE2 like bZIP transcription factor 2)
- VPS13A (vacuolar protein sorting 13 homolog A)
- CACNB4 (calcium voltage-gated channel auxiliary subunit beta 4)
- ANK2 (ankyrin 2)
- DUSP4 (dual specificity phosphatase 4)
- BIRC6 (baculoviral IAP repeat containing 6)
- P4HB (prolyl 4-hydroxylase subunit beta)
- BNIP3L (BCL2 interacting protein 3 like)
- MBNL1 (muscleblind like splicing regulator 1)
- ZBTB20 (zinc finger and BTB domain containing 20)
- EFNA5 (ephrin A5)
- CALR (calreticulin)
- DYRK1A (dual specificity tyrosine phosphorylation regulated kinase 1A)
- DSTN (destrin, actin depolymerizing factor)
- HIVEP2 (HIVEP zinc finger 2)
- GFPT1 (glutamine--fructose-6-phosphate transaminase 1)
- RNF145 (ring finger protein 145)
- LATS2 (large tumor suppressor kinase 2)
- YAP1 (Yes1 associated transcriptional regulator)
- HSPA9 (heat shock protein family A (Hsp70) member 9)
- PTPN14 (protein tyrosine phosphatase non-receptor type 14)
- GSK3B (glycogen synthase kinase 3 beta)

Decreased expression (100):
- BMP10 (bone morphogenetic protein 10)
- AHNAK (AHNAK nucleoprotein)
- PTMA (prothymosin alpha)
- MKI67 (marker of proliferation Ki-67)
- TPT1 (tumor protein, translationally-controlled 1)
- B3GALT1 (beta-1,3-galactosyltransferase 1)
- STAT1 (signal transducer and activator of transcription 1)
- DIAPH3 (diaphanous related formin 3)
- NAV2 (neuron navigator 2)
- RFC3 (replication factor C subunit 3)
- DLG1 (discs large MAGUK scaffold protein 1)
- RPLP1 (ribosomal protein lateral stalk subunit P1)
- SMC4 (structural maintenance of chromosomes 4)
- RIGI (RNA sensor RIG-I)
- HJURP (Holliday junction recognition protein)
- PARP14 (poly(ADP-ribose) polymerase family member 14)
- TOP2A (DNA topoisomerase II alpha)
- ARL6IP1 (ARL6 interacting reticulophagy regulator 1)
- RPS21 (ribosomal protein S21)
- RPL26 (ribosomal protein L26)
- RPL35A (ribosomal protein L35a)
- MTHFD1L (methylenetetrahydrofolate dehydrogenase (NADP+ dependent) 1 like)
- RPL34 (ribosomal protein L34)
- RPS8 (ribosomal protein S8)
- TUBB4B (tubulin beta 4B class IVb)
- WSB1 (WD repeat and SOCS box containing 1)
- TPX2 (TPX2 microtubule nucleation factor)
- SP100 (SP100 nuclear body protein)
- RRM2 (ribonucleotide reductase regulatory subunit M2)
- CSE1L (chromosome segregation 1 like)
- HMGB1 (high mobility group box 1)
- CALM2 (calmodulin 2)
- RPL38 (ribosomal protein L38)
- ARL4C (ARF like GTPase 4C)
- UNC13A (unc-13 homolog A)
- CENPF (centromere protein F)
- RPS24 (ribosomal protein S24)
- PNPT1 (polyribonucleotide nucleotidyltransferase 1)
- RPLP2 (ribosomal protein lateral stalk subunit P2)
- S100A4 (S100 calcium binding protein A4)
- ZNFX1 (zinc finger NFX1-type containing 1)
- SLC1A3 (solute carrier family 1 member 3)
- BCOR (BCL6 corepressor)
- SCLT1 (sodium channel and clathrin linker 1)
- ZNF438 (zinc finger protein 438)
- TM4SF1 (transmembrane 4 L six family member 1)
- NUCKS1 (nuclear casein kinase and cyclin dependent kinase substrate 1)
- KPNB1 (karyopherin subunit beta 1)
- CENPE (centromere protein E)
- NSD2 (nuclear receptor binding SET domain protein 2)
- EIF2AK2 (eukaryotic translation initiation factor 2 alpha kinase 2)
- PLSCR1 (phospholipid scramblase 1)
- DDX5 (DEAD-box helicase 5)
- HSPH1 (heat shock protein family H (Hsp110) member 1)
- IFI6 (interferon alpha inducible protein 6)
- HMGB2 (high mobility group box 2)
- XXYLT1 (xyloside xylosyltransferase 1)
- EBNA1BP2 (EBNA1 binding protein 2)
- BICD1 (BICD cargo adaptor 1)
- GSE1 (Gse1 coiled-coil protein)
- PDE7B (phosphodiesterase 7B)
- ALDH1A2 (aldehyde dehydrogenase 1 family member A2)
- EMP3 (epithelial membrane protein 3 (MAM blood group))
- TUBB (tubulin beta class I)
- CUX1 (cut like homeobox 1)
- PARP9 (poly(ADP-ribose) polymerase family member 9)
- ANLN (anillin, actin binding protein)
- THBD (thrombomodulin)
- SDK1 (sidekick cell adhesion molecule 1)
- RPL23 (ribosomal protein L23)
- ASPM (assembly factor for spindle microtubules)
- MYL12B (myosin light chain 12B)
- RPL31 (ribosomal protein L31)
- NUSAP1 (nucleolar and spindle associated protein 1)
- PMP22 (peripheral myelin protein 22)
- ZC3HAV1 (zinc finger CCCH-type containing, antiviral 1)
- RPL36 (ribosomal protein L36)
- RPS25 (ribosomal protein S25)
- ATAD2 (ATPase family AAA domain containing 2)
- IFITM1 (interferon induced transmembrane protein 1)
- NOP56 (NOP56 ribonucleoprotein)
- RPS27A (ribosomal protein S27a)
- SPRY4 (sprouty RTK signaling antagonist 4)
- AFG2A (AAA ATPase AFG2A)
- MYOF (myoferlin)
- RBL1 (RB transcriptional corepressor like 1)
- HERC6 (HECT and RLD domain containing E3 ubiquitin protein ligase family member 6)
- KNL1 (kinetochore scaffold 1)
- PRH1 (proline rich protein HaeIII subfamily 1)
- FUS (FUS DNA/RNA binding protein)
- KIF18B (kinesin family member 18B)
- DHRSX (dehydrogenase/reductase X-linked)
- RPL19 (ribosomal protein L19)
- APLF (aprataxin and PNKP like factor)
- CEP112 (centrosomal protein 112)
- FAF1 (Fas associated factor 1)
- TMSB10 (thymosin beta 10)
- GALNT10 (polypeptide N-acetylgalactosaminyltransferase 10)
- HSPB1 (heat shock protein family B (small) member 1)
- RPS11 (ribosomal protein S11)
